CB-77-KL88_1uM
Homo sapiens, Harmonizome dataset NIBR DRUG-seq U2OS MoA Box Gene Expression Profiles

Dose=1uM, 1,2-Benzenediol, 4-(2-amino-1-hydroxyethyl)-, alpha-Adrenoceptor Antagonists targeting ADRA1B (Novartis, 951)

Link: https://pubchem.ncbi.nlm.nih.gov/compound/951
Set type: drug perturbation
Association: gene-drug perturbation associations by differential expression of gene following drug perturbation
Measurement: gene expression by RNA-seq

Increased expression (8):
TIMM8B, MYL6, CCT7, WDR13, APRT, VAPA, MICA, OAZ1
